cisplatin DB00515 human GSE47856 sample 3147
Homo sapiens, Enrichr library Drug Perturbations from GEO

Study: GSE47856
Set type: genes differentially expressed after treatment with a drug or compound
Resource: http://www.ncbi.nlm.nih.gov/geo/

Up-regulated or higher (397):
DUSP14, DRC3, HIRIP3, APOBEC3H, ZNF256, SOWAHB, PTPRB, RNF122, TENT5A, CCNE1, OR52K3P, S1PR1, EDN1, LRRC46, LIG1, ALDOC, KRT34, DPPA3, EDA2R, LOC400590, MAP3K13, SNORD115-43, NLRP3, CLTRN, SNORD115-9,
PI4K2A, CXCL8, SPINK4, SNORD58A, XDH, OR4N3P, GAS6-AS1, FGF1, CFH, SNORD115-20, DKK1, BRIP1, CT45A6, COL4A5, REN, TUBA1A, DGKA, P4HA1, FGFBP1, APLP1, ZNF253, C10orf67, DUSP1, RRM2B, PDCD1LG2,
REPS2, PLCL1, IFI27, WNT7A, LAMB3, TP53INP1, ADAMTS1, GDF15, CLIC3, PTPRR, VTCN1, DDB2, SNORD115-5, SLC2A14, LSS, SLC2A12, LOC284788, ZMAT3, SULF2, MICALL1, NOS3, MELTF, DRC9, ZNF137P, GAD1,
SLITRK6, CIMAP3, GBA1LP, PSORS1C3, CASP1, OAS3, SCN2A, IQUB, DTL, DNAI3, PKD1L1-AS1, PSMC3IP, MMP14, CD274, ARNT2, KCNJ2, OSBPL3, ZNF93, APOBEC3G, ANKRD30A, LOC648987, JUN, ARL14, STC1, ATP6V0A4,
FLJ45950, MAK, PRDM1, TMPRSS13, OVCH2, SH3TC2, E2F7, ORC1, CARD17P, MYCN, AOX1, TIGAR, CCDC146, DNAI7, PPM1D, LRRN1, SPATA18, FRMPD2, KRT23, GUCY1B1, DENND2C, GUCY1A1, GBP6, EPHA2, SFN,
ENO2, LINC01152, GLS2, HCG9, TMEM40, ORC6, CFB, CPEB4, ITGA2, ANKRD36BP1, ST6GALNAC2, PLAT, ZNF439, FILIP1L, ATL1, CCDC191, KCTD14, CORO1A, NCF2, LACC1, LIPG, DUSP6, CD180, PLEKHB1, NPNT,
TNC, ARRDC3, C1orf74, SSC4D, POLH, HLA-DOB, BTG2, PTGS2, CYRIA, ABCA12, ZNF345, HSD17B6, PLA2G10, TGFA, SNORD113-3, FAM111B, SUCO, ELMOD1, MUC16, GDAP1, SARNP, FOXJ1, INHBA, AKAP12, LOC344967,
HHEX, TK1, OR4N2, TBC1D2B, ANXA6, EEA1, MIR137, ARHGAP42, ASB9, SIK1, IL1R2, ZGRF1, CEACAM1, CDKN1A, AEN, PLOD1, PLA1A, MGARP, ADAMTS6, CENPU, ARMC3, ABL2, PLAU, GRHL3, ANO9,
TAGLN, AREG, SPOCD1, CEL, TNFAIP3, CFAP210, CROT, ZNF821, CFAP47, RPL21P44, MAST4, ZNF79, PFKFB3, SLAMF7, CAVIN3, RIMS2, PHLDA3, IL33R, NRIP3, FANCB, TMEM171, CDKN2AIP, SESN1, SNORD115-17, MVK,
NTS, LINC00305, ANK1, IGFBP7, SLC2A3, GALNT5, STYK1, RSPH4A, SERPINE1, SNORD115-16, SULT1C4, KRT15, MVD, TLR5, UIMC1, LINC00917, LOX, PTCHD4, LOC57399, KLF6, IL1RN, OXTR, FRK, SNORD115-12, NMNAT1,
SNORD115-22, GSDMC, FRMD5, APOBEC3C, HSD17B7P2, LCK, NOG, TBC1D2, CCNE2, FDXR, KRT5, FDPSP2, GNA15, VIM, MAMDC2, SCAMP5, ALDH1A1, SNORD115-39, NOTCH1, RHOJ, ZNF440, HLA-DMA, FKBP6, SNORD116-1, APOBEC3B,
TMPRSS4, SAMD4A, INPP5D, IL7R, SYTL2, PRR15L, TACC1, GINS4, ZNF430, MIR205HG, DAPP1, IER3, CNTNAP3, CARD16, STOM, MYH16, CCDC68, BLOC1S2, FAS, ACAT2, FCGR2A, CD177, ANKRD20A2P, SNORD37, XPC,
NTPCR, STK17A, PIK3IP1, TLR6, ATP6V1E1, FXYD3, PHLDB2, CD82, ANKRD22, SPRY2, FAXDC2, LRRN4, CHST6, STEAP4, GPNMB, KERA, ACTBL2, MYO1E, SERPING1, GRHL1, ZNF782, SUMO1P3, FBXW7, PSTPIP2, ERVW-1,
DMBT1, HDAC9, LIPK, IRF6, DOCK5, SORBS1, RASGRP3, MGAM, KLF4, TCF19, PLA2G7, NDRG1, RAP2B, MMP7, ZNF626, SLC44A4, TMPRSS11E, UCA1, ADAMTS5, IL1A, FBN1, INA, ATF3, MCAM, KIAA1217,
PIH1D2, ZNF429, SNORA73A, HMOX2, BHLHE40, SUGT1P1, SNORA21, CLSPN, DIAPH2-AS1, SCARNA1, HSPA4L, ESM1, MOSPD1, MSX2, TMOD2, RNU5A-1, VRK1, MYLK, MGP, ADAM28, HSPB8, DUSP4, KRR1, SAT1, LRRC17,
AVPI1, LYST, SERPINB5, SLC1A3, RSAD2, LIPH, MYO3B, MDM2, SPATA42, SERPINB7, TNFSF15, TMCC3, LPXN, GADD45A, KATNAL1, MATN2, MIR103B2, TMEM217, DPYSL2, CFAP126, NTRK2, FST

Down-regulated or lower (203):
ADAM21, ADAT2, AJUBA, AKR1C1, AKR1C3, ALDH3A2, ALPP, ANO2, ANP32A, ANP32E, ARHGAP11A, ARHGAP11B, ASPM, BDKRB1, BUB1, CAMK2B, CAMKMT, CATSPER3, CCNA1, CCNA2, CCNF, CD3D, CDC20, CDC23, CDC25C,
CDCA3, CDCA8, CDH4, CDKN3, CENPA, CENPE, CENPF, CENPL, CHAC1, CKS2, CLC, DARS2, DCAF10, DCUN1D2, DEPDC1, DIS3L, DKC1, DLGAP5, DNAJC19, DRAXIN, DUSP5P1, E2F5, EBPL, EIF5A, EML6,
EPB41L4B, ETS2, FAM230B, FAT3, FGF16, FHIT, FLJ30064, FNDC7, FOLH1, GAS2L3, GCLC, GCLM, GOT1, GPR141, GPR3, GPR63, GPSM2, GRAP, H1-2, H1-3, H1-4, H1-5, H2AC14, H2AC15, H2AC16,
H2AC21, H2AC25, H2AC4, H2AC7, H2AC8, H2BC10, H2BC12L, H2BC13, H2BC14, H2BC26, H2BC4, H2BC6, H2BC7, H2BC8, H2BC9, H2BP1, H3C12, H3C13, H3C2, H3C7, H3C8, H4C13, H4C14, H4C15, H4C2,
H4C3, H4C5, H4C8, HKDC1, HMMR, HNRNPH3, IARS1, IL20RB, INTS10, JADE1, KIF14, KIF15, KIF23, KIR2DS5, KRTAP10-4, LCE2D, LINC00173, LINC01587, LOC100132005, LONP1, LSAMP, LY86-AS1, LYG1, MAOA, MIA2,
MIR136, MIS18A, MKKS, MT1H, MYC, NDC80, NLGN1, NOX4, NQO1, NR1D2, NUP37, ODAD2, OIP5, OR10S1, OR13J1, OR14I1, OR2B6, OR2T27, OR2T8, PCDHB1, PCK2, PDCD5, PDE5A, PEG10, PIGW,
PIGZ, PIMREG, PLG, PLK1, POTEA, PP13004, PRICKLE1, PRMT3, PSAT1, PSG4, PSRC1, QTMAN, RFC4, RGS16, RPL22L1, RTN4IP1, RUMY1, RUMY4, SGO2, SHOC1, SLC22A15, SLC25A21, SLC35F2, SLC38A4, SLC6A9,
SLC7A11, SLC9A2, SLC9A4, SNHG17, SNORA16B, SNORD25, SPDL1, SRXN1, STAC, STAG1, STOML3, SUPT20HL2, SYNE3, TAF4B, TAS2R39, TBL1X, TNFSF18, TRIB3, TRIM50, TSPAN2, TXNRD1, ULBP1, UPP1, WDR12, WDR41,
XPOT, ZMIZ1, ZNF847P
